Organism: Homo sapiens
Source: Harmonizome dataset Tahoe Therapeutics Tahoe 100M Perturbation Atlas
Set type: drug perturbation
Association: gene-drug perturbation associations by differential expression of gene following drug perturbation
Measurement: gene expression by RNA-seq

Increased expression (100):
- SLTM (SAFB like transcription modulator)
- NSUN6 (NOP2/Sun RNA methyltransferase 6)
- SEMA3C (semaphorin 3C)
- ASPH (aspartate beta-hydroxylase)
- CXCL8 (C-X-C motif chemokine ligand 8)
- STAT1 (signal transducer and activator of transcription 1)
- DSCAM (DS cell adhesion molecule)
- LMO7 (LIM domain 7)
- BLZF1 (basic leucine zipper nuclear factor 1)
- ELL2 (elongation factor for RNA polymerase II 2)
- ARIH1 (ariadne RBR E3 ubiquitin protein ligase 1)
- STC1 (stanniocalcin 1)
- PITPNC1 (phosphatidylinositol transfer protein cytoplasmic 1)
- SAMD4A (sterile alpha motif domain containing 4A)
- CSNK1A1 (casein kinase 1 alpha 1)
- ABL2 (ABL proto-oncogene 2, non-receptor tyrosine kinase)
- CEMIP (cell migration inducing hyaluronidase 1)
- TPT1 (tumor protein, translationally-controlled 1)
- PM20D1 (peptidase M20 domain containing 1)
- IMMP2L (inner mitochondrial membrane peptidase subunit 2)
- HOMER1 (homer scaffold protein 1)
- TNFAIP8 (TNF alpha induced protein 8)
- TBC1D22A (TBC1 domain family member 22A)
- ITGB1 (integrin subunit beta 1)
- MCL1 (MCL1 apoptosis regulator, BCL2 family member)
- RAD51B (RAD51 paralog B)
- FZR1 (fizzy and cell division cycle 20 related 1)
- RABGEF1 (RAB guanine nucleotide exchange factor 1)
- SOD2 (superoxide dismutase 2)
- PPP6R3 (protein phosphatase 6 regulatory subunit 3)
- EXT1 (exostosin glycosyltransferase 1)
- SP100 (SP100 nuclear body protein)
- KCNMA1 (potassium calcium-activated channel subfamily M alpha 1)
- DOCK1 (dedicator of cytokinesis 1)
- TRAPPC9 (trafficking protein particle complex subunit 9)
- SMYD3 (SET and MYND domain containing 3)
- AREG (amphiregulin)
- DOCK5 (dedicator of cytokinesis 5)
- TES (testin LIM domain protein)
- NFKB1 (nuclear factor kappa B subunit 1)
- PTPRD (protein tyrosine phosphatase receptor type D)
- FOXP1 (forkhead box P1)
- NR4A3 (nuclear receptor subfamily 4 group A member 3)
- LAMB3 (laminin subunit beta 3)
- ATP1B1 (ATPase Na+/K+ transporting subunit beta 1)
- BZW1 (basic leucine zipper and W2 domains 1)
- TAS2R14 (taste 2 receptor member 14)
- VPS13B (vacuolar protein sorting 13 homolog B)
- TRIP12 (thyroid hormone receptor interactor 12)
- EXOC6B (exocyst complex component 6B)
- TJP1 (tight junction protein 1)
- TMTC2 (transmembrane O-mannosyltransferase targeting cadherins 2)
- GBE1 (1,4-alpha-glucan branching enzyme 1)
- MYL12A (myosin light chain 12A)
- ATF6 (activating transcription factor 6)
- ITGA2 (integrin subunit alpha 2)
- HSP90AA1 (heat shock protein 90 alpha family class A member 1)
- AEBP2 (AE binding protein 2)
- FRMD4B (FERM domain containing 4B)
- EGFR (epidermal growth factor receptor)
- LANCL2 (LanC like glutathione S-transferase 2)
- NEDD4L (NEDD4 like E3 ubiquitin protein ligase)
- AGO2 (argonaute RISC catalytic component 2)
- ZSWIM6 (zinc finger SWIM-type containing 6)
- XRRA1 (X-ray radiation resistance associated 1)
- UBR1 (ubiquitin protein ligase E3 component n-recognin 1)
- SIK3 (SIK family kinase 3)
- RALGAPA1 (Ral GTPase activating protein catalytic subunit alpha 1)
- CALM1 (calmodulin 1)
- KYNU (kynureninase)
- FAF1 (Fas associated factor 1)
- PCCA (propionyl-CoA carboxylase subunit alpha)
- PRELID2 (PRELI domain containing 2)
- VCL (vinculin)
- SUMF1 (sulfatase modifying factor 1)
- SLC35F5 (solute carrier family 35 member F5)
- CEACAM6 (CEA cell adhesion molecule 6)
- ATP1B3 (ATPase Na+/K+ transporting subunit beta 3)
- IFI6 (interferon alpha inducible protein 6)
- LRP12 (LDL receptor related protein 12)
- MAP3K20 (mitogen-activated protein kinase kinase kinase 20)
- SDC4 (syndecan 4)
- KIAA1328 (KIAA1328)
- ATP2B1 (ATPase plasma membrane Ca2+ transporting 1)
- LDHA (lactate dehydrogenase A)
- HDAC8 (histone deacetylase 8)
- DAPP1 (dual adaptor of phosphotyrosine and 3-phosphoinositides 1)
- MYO9A (myosin IXA)
- USP34 (ubiquitin specific peptidase 34)
- BMAL2 (basic helix-loop-helix ARNT like 2)
- ATXN1 (ataxin 1)
- NR3C1 (nuclear receptor subfamily 3 group C member 1)
- ZC3H12B (zinc finger CCCH-type containing 12B)
- BABAM2 (BRISC and BRCA1 A complex member 2)
- HIVEP2 (HIVEP zinc finger 2)
- LRBA (LPS responsive beige-like anchor protein)
- OSMR (oncostatin M receptor)
- CTNND1 (catenin delta 1)
- GRAMD1B (GRAM domain containing 1B)
- MTERF1 (mitochondrial transcription termination factor 1)

Decreased expression (100):
- TMSB10 (thymosin beta 10)
- GAPDH (glyceraldehyde-3-phosphate dehydrogenase)
- ERO1A (endoplasmic reticulum oxidoreductase 1 alpha)
- FTH1 (ferritin heavy chain 1)
- PTMA (prothymosin alpha)
- TXNRD1 (thioredoxin reductase 1)
- GPRC5A (G protein-coupled receptor class C group 5 member A)
- CES1 (carboxylesterase 1)
- CAV1 (caveolin 1)
- FAM13A (family with sequence similarity 13 member A)
- CYP24A1 (cytochrome P450 family 24 subfamily A member 1)
- MT2A (metallothionein 2A)
- PKM (pyruvate kinase M1/2)
- NDRG1 (N-myc downstream regulated 1)
- WASF2 (WASP family member 2)
- IGFBP3 (insulin like growth factor binding protein 3)
- CST3 (cystatin C)
- TMEM165 (transmembrane protein 165)
- AKR1C1 (aldo-keto reductase family 1 member C1)
- P4HB (prolyl 4-hydroxylase subunit beta)
- RPS6 (ribosomal protein S6)
- LRP1B (LDL receptor related protein 1B)
- RNF145 (ring finger protein 145)
- P4HA1 (prolyl 4-hydroxylase subunit alpha 1)
- KCMF1 (potassium channel modulatory factor 1)
- FTL (ferritin light chain)
- KRT7 (keratin 7)
- RPL35A (ribosomal protein L35a)
- TPD52 (tumor protein D52)
- FHIP1A (FHF complex subunit HOOK interacting protein 1A)
- PTPRM (protein tyrosine phosphatase receptor type M)
- ZMYND8 (zinc finger MYND-type containing 8)
- SCD (stearoyl-CoA desaturase)
- LOC112694756 (uncharaterized LOC112694756)
- PDE8A (phosphodiesterase 8A)
- PDIA3 (protein disulfide isomerase family A member 3)
- GCLC (glutamate-cysteine ligase catalytic subunit)
- RPL34 (ribosomal protein L34)
- H1-0 (H1.0 linker histone)
- HDLBP (high density lipoprotein binding protein)
- TBC1D8 (TBC1 domain family member 8)
- PTPRJ (protein tyrosine phosphatase receptor type J)
- RBPJ (recombination signal binding protein for immunoglobulin kappa J region)
- SREBF2 (sterol regulatory element binding transcription factor 2)
- RICTOR (RPTOR independent companion of MTOR complex 2)
- WDR45B (WD repeat domain 45B)
- PTPN12 (protein tyrosine phosphatase non-receptor type 12)
- RPS21 (ribosomal protein S21)
- ANXA2 (annexin A2)
- AKAP12 (A-kinase anchoring protein 12)
- S100A10 (S100 calcium binding protein A10)
- HNRNPU (heterogeneous nuclear ribonucleoprotein U)
- MCTP1 (multiple C2 and transmembrane domain containing 1)
- DSPP (dentin sialophosphoprotein)
- NCOA3 (nuclear receptor coactivator 3)
- RPLP1 (ribosomal protein lateral stalk subunit P1)
- EGLN3 (egl-9 family hypoxia inducible factor 3)
- ACTG1 (actin gamma 1)
- LAMC2 (laminin subunit gamma 2)
- S100A9 (S100 calcium binding protein A9)
- HYOU1 (hypoxia up-regulated 1)
- RPS23 (ribosomal protein S23)
- SERF2 (small EDRK-rich factor 2)
- KDM2A (lysine demethylase 2A)
- RAP1B (RAP1B, member of RAS oncogene family)
- SHANK2 (SH3 and multiple ankyrin repeat domains 2)
- LGR4 (leucine rich repeat containing G protein-coupled receptor 4)
- RPS14 (ribosomal protein S14)
- MATR3 (matrin 3)
- VEGFA (vascular endothelial growth factor A)
- KRT18 (keratin 18)
- RPS25 (ribosomal protein S25)
- ANKRD37 (ankyrin repeat domain 37)
- RPL8 (ribosomal protein L8)
- POTEF (POTE ankyrin domain family member F)
- MARK3 (microtubule affinity regulating kinase 3)
- HILPDA (hypoxia inducible lipid droplet associated)
- ROBO1 (roundabout guidance receptor 1)
- KMT2E (lysine methyltransferase 2E (inactive))
- RPL19 (ribosomal protein L19)
- RPL36 (ribosomal protein L36)
- RPL31 (ribosomal protein L31)
- ARID2 (AT-rich interaction domain 2)
- HMGA1 (high mobility group AT-hook 1)
- CD99 (CD99 molecule (Xg blood group))
- FLNB (filamin B)
- BIRC3 (baculoviral IAP repeat containing 3)
- KDM5B (lysine demethylase 5B)
- CDKN2A (cyclin dependent kinase inhibitor 2A)
- CCND1 (cyclin D1)
- BRWD1 (bromodomain and WD repeat domain containing 1)
- RAB10 (RAB10, member RAS oncogene family)
- NDUFV2 (NADH:ubiquinone oxidoreductase core subunit V2)
- RPS27 (ribosomal protein S27)
- ASH1L (ASH1 like histone lysine methyltransferase)
- ARID4B (AT-rich interaction domain 4B)
- BBX (BBX high mobility group box domain containing)
- RPLP2 (ribosomal protein lateral stalk subunit P2)
- MAP1LC3B (microtubule associated protein 1 light chain 3 beta)
- TNS3 (tensin 3)

Gene set: Saquinavir_NCI-H1573
Saquinavir perturbation in NCI-H1573 cell line (Tahoe Therapeutics)
